tiletamine-6013
Homo sapiens, Harmonizome dataset CMAP Signatures of Differentially Expressed Genes for Small Molecules

Set type: small molecule perturbation
Association: gene-small molecule associations by differential expression of gene following small molecule perturbation
Measurement: gene expression by microarray

Increased expression (98):
- FSCN1 (fascin actin-bundling protein 1)
- SIM2 (SIM bHLH transcription factor 2)
- CEP164 (centrosomal protein 164)
- PRTN3 (proteinase 3)
- TAPBP (TAP binding protein)
- NMNAT2 (nicotinamide nucleotide adenylyltransferase 2)
- UPF3A (UPF3A regulator of nonsense mediated mRNA decay)
- EGR1 (early growth response 1)
- BDNF (brain derived neurotrophic factor)
- LEPR (leptin receptor)
- LILRB3 (leukocyte immunoglobulin like receptor B3)
- ITGA7 (integrin subunit alpha 7)
- APOM (apolipoprotein M)
- STAG3L4 (STAG3 cohesin complex component like 4 (pseudogene))
- DSC1 (desmocollin 1)
- RERE (arginine-glutamic acid dipeptide repeats)
- HLA-DOA (major histocompatibility complex, class II, DO alpha)
- AK1 (adenylate kinase 1)
- UBE3A (ubiquitin protein ligase E3A)
- TGM4 (transglutaminase 4)
- MOCS1 (molybdenum cofactor synthesis 1)
- RAB14 (RAB14, member RAS oncogene family)
- LAMA4 (laminin subunit alpha 4)
- ZNF287 (zinc finger protein 287)
- SPTBN1 (spectrin beta, non-erythrocytic 1)
- GAS7 (growth arrest specific 7)
- GDF2 (growth differentiation factor 2)
- ZDHHC14 (zDHHC palmitoyltransferase 14)
- WIZ (WIZ zinc finger)
- MCTP1 (multiple C2 and transmembrane domain containing 1)
- FHL5 (four and a half LIM domains 5)
- PCDHGA11 (protocadherin gamma subfamily A, 11)
- MC3R (melanocortin 3 receptor)
- RNF122 (ring finger protein 122)
- RTEL1 (regulator of telomere elongation helicase 1)
- KCNMA1 (potassium calcium-activated channel subfamily M alpha 1)
- H2BC3 (H2B clustered histone 3)
- EXTL3 (exostosin like glycosyltransferase 3)
- ARID3B (AT-rich interaction domain 3B)
- CYTH4 (cytohesin 4)
- DTNA (dystrobrevin alpha)
- ESM1 (endothelial cell specific molecule 1)
- NF1 (neurofibromin 1)
- COL6A1 (collagen type VI alpha 1 chain)
- DCTN2 (dynactin subunit 2)
- ASAP3 (ArfGAP with SH3 domain, ankyrin repeat and PH domain 3)
- PSORS1C1 (psoriasis susceptibility 1 candidate 1)
- CHN2 (chimerin 2)
- HMGN5 (high mobility group nucleosome binding domain 5)
- PCDHB13 (protocadherin beta 13)
- SLC3A1 (solute carrier family 3 member 1)
- NUP214 (nucleoporin 214)
- CCRL2 (C-C motif chemokine receptor like 2)
- ARAP1 (ArfGAP with RhoGAP domain, ankyrin repeat and PH domain 1)
- IGHG1 (immunoglobulin heavy constant gamma 1 (G1m marker))
- LAT2 (linker for activation of T cells family member 2)
- MEGF6 (multiple EGF like domains 6)
- UBOX5 (U-box domain containing 5)
- CAMK2B (calcium/calmodulin dependent protein kinase II beta)
- SH3BP2 (SH3 domain binding protein 2)
- SSTR4 (somatostatin receptor 4)
- N4BP2L1 (NEDD4 binding protein 2 like 1)
- PTPN2 (protein tyrosine phosphatase non-receptor type 2)
- TBC1D2 (TBC1 domain family member 2)
- BAHCC1 (BAH domain and coiled-coil containing 1)
- PCSK6 (proprotein convertase subtilisin/kexin type 6)
- SLC24A3 (solute carrier family 24 member 3)
- VWA5A (von Willebrand factor A domain containing 5A)
- GAP43 (growth associated protein 43)
- GLB1L (galactosidase beta 1 like)
- CDHR2 (cadherin related family member 2)
- GPRC5D (G protein-coupled receptor class C group 5 member D)
- DZIP1 (DAZ interacting zinc finger protein 1)
- HBS1L (HBS1 like translational GTPase)
- CFAP70 (cilia and flagella associated protein 70)
- TCEAL2 (transcription elongation factor A like 2)
- SYT5 (synaptotagmin 5)
- TPMT (thiopurine S-methyltransferase)
- NFATC1 (nuclear factor of activated T cells 1)
- PLK3 (polo like kinase 3)
- PGK1 (phosphoglycerate kinase 1)
- SLC12A4 (solute carrier family 12 member 4)
- SPARC (secreted protein acidic and cysteine rich)
- PI4K2A (phosphatidylinositol 4-kinase type 2 alpha)
- SPPL2B (signal peptide peptidase like 2B)
- AKAP13 (A-kinase anchoring protein 13)
- RUNDC3B (RUN domain containing 3B)
- BCL11A (BCL11 transcription factor A)
- SLC43A3 (solute carrier family 43 member 3)
- RIMS2 (regulating synaptic membrane exocytosis 2)
- SMC1A (structural maintenance of chromosomes 1A)
- UCHL1 (ubiquitin C-terminal hydrolase L1)
- UBE2D4 (ubiquitin conjugating enzyme E2 D4)
- MED16 (mediator complex subunit 16)
- RETREG1 (reticulophagy regulator 1)
- SUGP1 (SURP and G-patch domain containing 1)
- FHIT (fragile histidine triad diadenosine triphosphatase)
- CTDP1 (CTD phosphatase 1)

Decreased expression (100):
- AKT2 (AKT serine/threonine kinase 2)
- APLP1 (amyloid beta precursor like protein 1)
- ATAD5 (ATPase family AAA domain containing 5)
- ATG16L1 (autophagy related 16 like 1)
- ATP8B2 (ATPase phospholipid transporting 8B2)
- B4GALT2 (beta-1,4-galactosyltransferase 2)
- BBC3 (BCL2 binding component 3)
- C14orf132 (chromosome 14 open reading frame 132)
- C14orf93 (chromosome 14 open reading frame 93)
- C1orf159 (chromosome 1 open reading frame 159)
- C6orf47 (chromosome 6 open reading frame 47)
- CAMTA2 (calmodulin binding transcription activator 2)
- CASZ1 (castor zinc finger 1)
- CCNO (cyclin O)
- CHKB (choline kinase beta)
- CSF1R (colony stimulating factor 1 receptor)
- CXXC4 (CXXC finger protein 4)
- DNAJC28 (DnaJ heat shock protein family (Hsp40) member C28)
- DYRK3 (dual specificity tyrosine phosphorylation regulated kinase 3)
- EFHD2 (EF-hand domain family member D2)
- F3 (coagulation factor III, tissue factor)
- FAAP24 (FA core complex associated protein 24)
- FAM120C (family with sequence similarity 120 member C)
- FBXO22 (F-box protein 22)
- FKBP10 (FKBP prolyl isomerase 10)
- FKBP8 (FKBP prolyl isomerase 8)
- FLCN (folliculin)
- GABRA2 (gamma-aminobutyric acid type A receptor subunit alpha2)
- GARRE1 (granule associated Rac and RHOG effector 1)
- GPC3 (glypican 3)
- H2AC13 (H2A clustered histone 13)
- H4C6 (H4 clustered histone 6)
- HERC6 (HECT and RLD domain containing E3 ubiquitin protein ligase family member 6)
- HOMER2 (homer scaffold protein 2)
- HPS6 (HPS6 biogenesis of lysosomal organelles complex 2 subunit 3)
- IFT22 (intraflagellar transport 22)
- IGFLR1 (IGF like family receptor 1)
- INF2 (inverted formin 2)
- IQCE (IQ motif containing E)
- ITGA2 (integrin subunit alpha 2)
- JMJD4 (jumonji domain containing 4)
- KLF2 (KLF transcription factor 2)
- KPTN (kaptin, actin binding protein)
- LPXN (leupaxin)
- MAST3 (microtubule associated serine/threonine kinase 3)
- MID1IP1 (MID1 interacting protein 1)
- MRAS (muscle RAS oncogene homolog)
- NACA2 (nascent polypeptide associated complex subunit alpha 2)
- NALF2 (NALCN channel auxiliary factor 2)
- NPFFR1 (neuropeptide FF receptor 1)
- NRSN2 (neurensin 2)
- OPRPN (opiorphin prepropeptide)
- OR7E47P (olfactory receptor family 7 subfamily E member 47 pseudogene)
- PACS1 (phosphofurin acidic cluster sorting protein 1)
- PC (pyruvate carboxylase)
- PHLPP1 (PH domain and leucine rich repeat protein phosphatase 1)
- PLCXD1 (phosphatidylinositol specific phospholipase C X domain containing 1)
- PRAF2 (PRA1 domain family member 2)
- PRICKLE3 (prickle planar cell polarity protein 3)
- PTDSS2 (phosphatidylserine synthase 2)
- PTPRE (protein tyrosine phosphatase receptor type E)
- RAB3D (RAB3D, member RAS oncogene family)
- RASSF1 (Ras association domain family member 1)
- RFXAP (regulatory factor X associated protein)
- RHBDF2 (rhomboid 5 homolog 2)
- RLN1 (relaxin 1)
- RNF167 (ring finger protein 167)
- RNF2 (ring finger protein 2)
- SAMD9 (sterile alpha motif domain containing 9)
- SCN1B (sodium voltage-gated channel beta subunit 1)
- SCUBE2 (signal peptide, CUB domain and EGF like domain containing 2)
- SLC10A3 (solute carrier family 10 member 3)
- SLC12A8 (solute carrier family 12 member 8)
- SLC16A10 (solute carrier family 16 member 10)
- SLC25A23 (solute carrier family 25 member 23)
- SLC67A1-AS (SLC67A1 antisense RNA)
- SLC9A1 (solute carrier family 9 member A1)
- SOCS2 (suppressor of cytokine signaling 2)
- SP1 (Sp1 transcription factor)
- SPINK4 (serine peptidase inhibitor Kazal type 4)
- SPRYD7 (SPRY domain containing 7)
- SSBP3 (single stranded DNA binding protein 3)
- SUN2 (Sad1 and UNC84 domain containing 2)
- TAGLN (transgelin)
- TBC1D17 (TBC1 domain family member 17)
- TEAD3 (TEA domain transcription factor 3)
- THNSL2 (threonine synthase like 2)
- TLN1 (talin 1)
- TMEM131L (transmembrane 131 like)
- TMEM212 (transmembrane protein 212)
- TPCN1 (two pore segment channel 1)
- TRPM4 (transient receptor potential cation channel subfamily M member 4)
- UNC119 (unc-119 lipid binding chaperone)
- VCPIP1 (valosin containing protein interacting protein 1)
- VEGFB (vascular endothelial growth factor B)
- VLDLR (very low density lipoprotein receptor)
- VNN2 (vanin 2)
- VPS33A (VPS33A core subunit of CORVET and HOPS complexes)
- ZBTB48 (zinc finger and BTB domain containing 48)
- ZNF862 (zinc finger protein 862)
